Cell-essential genes in HEC-1
Homo sapiens, BioGRID ORCS

Genes with a Scaled Bayesian Factor (BF) greater than 0 were identified as fitness genes (hits) for this cell line in this CRISPR screen. The modified BAGEL analysis computed gene-level BFs by the sgRNAs by averaging them instead of summing them. A 5% FDR threshold was used.

Cells: HEC-1 (Endometrial Cancer Cell Line)
Setup: Timecourse, 14 Days
Phenotype: cell proliferation
Library: Human CRISPR Library v.1.1 (CRISPRn, knockout, Cas9)
Format: Pool, negative selection
Genes scored: 17995
Analysis: BAGEL
Hit criterion: Score.1 (Bayes Factor) > 0.0
Study: Behan FM (2019), PMID 30971826

Hits (1504):
RPL31, RPL30, RPL3, RPL27A, RPL23A, RPL23, RPL21, RPL19, RPL18A, RPL17, RPL15, RPL13A, RPL13, RPL11, RGPD6, RCC1, RAN, PUF60, PSMB3, PSMB1, PSMA6, PSMA3, PSMA2, PRPF38A, PRELID1,
PPIL2, POLR3B, POLR2K, POLR2F, POLR2A, POLD1, PLK1, PLGLB2, PKMYT1, PHF5A, PHB2, PHB1, PGAM4, PCNA, PAFAH1B1, NUTF2, NPIPA5, NOP58, SNU13, CIAO3, NAA50, MED6, MAT2A, MAD2L1, LSM3,
LRR1, KIF23, KIF11, IARS1, HSPE1, HSPD1, HSPA9, HMGCS1, H2BC7, H2BC3, GGPS1, FAM86B1, ESPL1, ERVW-1, EIF4E, EIF3F, EIF1AX, EFTUD2, EEF2, DTL, DHDDS, CSE1L, CPSF3, CDK1, CDC27,
CCT3, BIRC5, BCL2L2-PABPN1, BANF1, AURKB, ATP6V1A, ARL2, ARIH1, ANAPC10, ABCE1, AARS1, YRDC, VCP, USP39, UBTF, UBL5, UBE2I, UBA52, POLR1F, TUBGCP4, TOP2A, THOC2, TBC1D3F, SRSF2, SRP54,
SRP19, SRBD1, SNRPG, SNRPF, SNRPE, SNRPD3, SNRPD1, SNRPA1, SMU1, PRELID3B, SF3B5, SF3B3, SF3B6, SF3A3, SF1, SBDS, SART3, SARS1, RUVBL2, RTF2, RSL24D1, RRM1, RPSA, RPS8, RPS7,
RPS4X, RPS3, RPS29, RPS28, RPS23, RPS21, RPS20, RPS19, RPS18, RPS15A, RPS15, RPS14, RPS12, RPS11, RPLP1, RPL8, RPL7, RPL5, RPL37A, RPL34, RPL32, PPWD1, PLK4, POLR3A, TCP1,
SNW1, RACGAP1, SEC13, PNKP, HINFP, GTPBP4, WDR33, WDR1, FAU, RANGAP1, WEE1, SEC61A1, RBX1, MARS1, HNRNPL, RPL6, SRSF3, RPL36A, GTF2A2, H2AC14, DDX56, TPX2, QARS1, NRDE2, NIFK,
CHMP2A, PRMT1, YBX1, RPLP2, H3C14, RPL36, DARS1, PFDN6, OGT, RBBP5, YARS1, RRN3, LSM7, H2BC15, NAT10, EEF1A1, RPL12, RPAP1, HNRNPK, LCE1E, SS18L2, PPIAL4G, VPS28, POLR2B, MFAP1,
NOP16, PSMA1, NEDD8, H3C13, NIP7, TBL3, PRAMEF6, POLR2G, CRNKL1, PRPF19, KAT8, COPS5, ATP6V0C, DKC1, UBE2M, MDN1, RPL10A, PSMB4, CCT6A, XAB2, UBIAD1, CLP1, SUPT16H, TONSL, RPA1,
LONP1, RAD51, SRSF1, EIF5A, ISCU, CKAP5, TICRR, GSPT1, LSM2, INTS11, HAUS5, RPA3, EIF3B, PELO, GINS1, CENPE, GNL3, NCBP1, FARSB, CDC7, SCD, KRTAP5-10, DDX54, ORC6, DYNC1I2,
NSF, PSMB6, HAUS3, SPC24, POLR2C, SF3B4, DDX39B, MCM3AP, NARS1, IGBP1, SSU72, NAPA, SRSF7, MED11, PSMD6, SF3B1, VARS1, PRPF31, GMNN, FIP1L1, EIF2S3, DAD1, MAK16, NUF2, UPF2,
CDC16, EIF4A3, KPNB1, TRAPPC3, PSMB5, EIF2B5, UFD1, CENPC, CENPK, HSPA8, NOP56, CDC23, BUD23, DBR1, CINP, RPL26, ANAPC1, ECD, LSM4, EIF3I, TRIM37, XRCC6, COPB1, TSR2, DDX47,
NUP50, CCT8, MCM5, ATP2A2, RPS5, EIF3A, DDX21, PSMD3, PSMC3, NCBP2, SNRPD2, TRMT112, SEC61G, DHX15, CARS1, COPS2, DTYMK, GRPEL1, HEATR1, WDR43, RHOQ, UTP4, TUBGCP3, CCNK, KIN,
RPS27A, PAM16, CDT1, EIF3D, SMG6, RPS16, LUC7L3, CPSF2, MED4, CHEK1, CNOT3, CCNA2, TBCB, KRR1, PCBP2, ALG1L1P, BOP1, BRD2, RHEB, TTC27, PES1, CAPZB, TPT1, CHAF1B, COPB2,
ATP6V1B2, ALG11, NUP133, PCID2, SCAP, PRC1, NUP85, VPS25, WDR75, TRAPPC8, MTREX, GTF2B, SDAD1, GTF3C1, NUS1, SMC4, POLR2E, KARS1, PPIL4, CACTIN, EPRS1, RRS1, HAUS4, HNRNPC, ATP5MG,
SCFD1, KNL1, RPF2, GTF2E1, UTP15, CTDP1, POLR1B, MPHOSPH10, CDK9, UXT, SEH1L, WDR82, IFITM3, ACTL6A, HAUS1, LSM5, RIOK2, UBA2, FBXO5, CHMP4B, USP5, GARS1, ZNHIT2, EIF6, PWP2,
GTF2E2, EIF2B4, MTBP, DDB1, RBM25, KCMF1, AFG2A, SNRNP200, NUCLEOLIN, SPC25, EIF3CL, ACTR2, GTF3C2, CENPM, PSMD11, KRTAP4-11, DHX37, POTEM, BUB3, POLR2H, ERH, COPZ1, RBM17, CHCHD4, DNAJA3,
MCM2, ATP5F1A, SSRP1, WDR70, LYRM4, GPN1, XRN2, BRF2, EFL1, LETM1, LTV1, ITGAV, HCFC1, LARS1, SUPT5H, CDC20, SUGP1, EXOSC9, RRM2, SLU7, LCE2A, ANAPC2, CENPN, SACM1L, DONSON,
RCL1, NUDT21, TOMM22, ELL, ACTR10, NCAPH, LAS1L, TRIAP1, PRR13, CEP192, MED28, NPLOC4, PPA1, THAP1, RPL14, COPS8, DDX18, PSMA7, HJURP, CCNL1, CTCF, UPF1, RPL22, BUB1B, ATP6V0D1,
EIF3E, BMS1, WBP11, EIF2B3, ANKLE2, SAP30BP, NOL10, NOP14, CWC22, FCF1, SLC4A7, COPA, PSMD1, EXOSC3, EIF2B2, PLRG1, DIMT1, PSMB7, SNRNP35, RIOK1, TUT1, NDUFAF1, MCM6, RPA2, DHX33,
SDE2, PSMB2, URI1, TXNL4A, RUVBL1, RPS9, RPL18, RABGGTB, IMP3, FARSA, CCT2, YJU2, WDR3, DDX10, ZBTB35, RPL38, POLR2L, ALG2, RPL27, TFIP11, CTNNBL1, PSMD14, ZNG1A, TTK, RACK1,
SYMPK, PIK3CA, RPS24, GTF2A1, ARMC7, EIF4A1, EEF1B2, MRPL34, U2AF1, CDC45, SMC1A, NUP160, DNTTIP2, RAE1, RPL24, NEDD1, RPF1, PAXBP1, ABCB7, PRPF8, U2AF2, H3C15, PSMD12, SIN3A, TIMM44,
NUBP1, PAK1IP1, AAMP, MTOR, TP53RK, RFC4, CCT7, SPOUT1, RAMAC, TIMM13, BUD31, RRP9, DPY30, NSA2, H2BC9, BCL2L1, RBMX, MED20, NAA38, TOPBP1, DDX49, GNL3L, SYF2, GINS2, TARS1,
RSL1D1, TAF1B, PSMA5, PNN, FAM32A, H2AC17, SNRNP25, NOL6, ETF1, CHMP6, AQR, VMP1, SAE1, UBE2L3, DDX51, ISG20L2, MYC, RPP38, SNAPC4, XRCC5, GUK1, PYROXD1, ABT1, MEPCE, HAUS7,
EIF2S1, ANAPC5, PABPN1, WARS1, RMP64, RPS13, NUP155, HAUS2, WDR12, STX18, RPL4, POTEJ, H2BC4, CDK11A, TUBGCP6, SF3B2, PSMA4, UTP25, RARS1, POLD2, UBA1, RPL7L1, NUP153, ATP6V1E1, MED30,
RPLP0, EXOSC6, SF3A1, CDC123, NFYC, BCAS2, CRCP, ATP5F1D, RPP21, BRIX1, NAA20, AURKA, SPCS3, GPN2, MIS18BP1, ATR, NOL9, SUPV3L1, METTL16, TOP1, IPO11, NCAPG, NOC2L, RRP12, POLR3C,
PPP2R1A, POT1, TAF1C, GINS4, WDR36, SNRPB, RNPS1, POLR3F, VCY, DYNC1H1, COPE, TSR1, PNO1, POP1, INCENP, GMPPB, EXOSC4, MED31, PFDN2, NVL, RRP1, SFSWAP, RPL35A, CUL3, PSMD2,
GPS1, SON, ILF2, ATP6V1D, TSG101, TBP, RPP14, CDC5L, EIF5, RAD17, CHERP, NRF1, NUP62, LAMTOR3, MED17, SPDL1, ZCCHC9, GMPS, SF3A2, ENY2, INTS4, RPP30, RFC5, MZT1, SAMM50,
INTS9, CDCA8, HARS1, UTP20, PPIA, POLR2D, WDR18, SBNO1, DUXA, POM121C, BRF1, TANGO6, TTC1, AMD1, CRIPTO, SMC6, TRAPPC11, HMGCR, DCTN6, SUPT6H, ZNF407, SKA1, INTS2, USPL1, LSG1,
TAF1, DBF4, CFAP298, SENP6, RPTOR, LIN52, MFN2, KRTAP9-4, EXOSC2, ING3, DDX59, CDC73, SNRNP27, RAD21, PGGT1B, TUBA1C, MIS12, KRT86, HUWE1, BRD4, SRRT, UBB, DHFR2, NOL12, TLK2,
NOLC1, DSCR4, CSTF3, RBBP6, NSMCE2, FERMT2, TOMM40, TSLIG1, POLR3K, DHFR, ERCC3, FNBP4, PSMD7, PRPF38B, DDX55, RNGTT, ZNG1C, RTF1, SOD1, CEBPZ, NHP2, FNTA, TNPO3, PSMD13, GOLGA6A,
TIMELESS, NAA15, WDHD1, ZNF705D, RPS6, RPS2, KRTAP5-11, RNF103-CHMP3, KRTAP5-6, XAGE3, COXFA4, PMPCB, CRLS1, SRP68, PDCD7, ANAPC4, CENPW, DPH3, CLNS1A, RPE, ELP3, SYNCRIP, ATP6V1G1, TUBGCP2, DHX16,
LSM11, SMC5, GNL2, GTF3C5, SMG5, NDUFC2-KCTD14, USP10, EIF2S2, MVK, HNRNPH1, ORC1, GBF1, THOC5, EXOSC7, EWSR1, SNRNP70, FBXW11, YAE1, NGDN, TUBB, DUT, PPP1R7, DHX8, GTF2F2, RFC3,
UTP11, ATP6V1H, MYBBP1A, POP5, KRT81, HAUS6, SASS6, MAX, TRMT5, DDX27, RNF113A, POMP, CRCT1, DMAP1, TBCD, POLA1, CHMP3, TERF1, MCM7, RBMXL1, POLR2I, NOC4L, ADH5, AFG2B, RAC1,
FKBP1A, THOC3, DEXI, NOB1, DNAJC17, AFG3L2, URB1, RPL35, TRNT1, TEX10, ELAC2, TRAPPC2, PHAX, VTI1B, PSMC6, RBM14, SDHC, RPS25, PTPN23, GTF3C3, SMS, ATP1A1, NCAPG2, RPAP2, LSM6,
PDPK1, LCE1F, EIF2B1, KRTAP4-2, VCX2, NMD3, RAD51C, EIF3J, INTS7, SNAPC3, DDX41, TRAPPC5, DSN1, ZPR1, PMPCA, NPAT, PRPF18, CCT5, PCBP1, TMEM242, SMC2, PISD, NUP88, BET1, SGO1,
PRAC1, ZNF593, ARGLU1, EIF3C, RPL28, ATP6V1C1, HMGA1, KMT5A, TAF10, NKAP, EIF3M, SPCS2, POP7, ATP5PD, COPS4, H2BC11, CCNH, PSMC4, MCM3, TMA16, H2BC13, WDR5, CDK2, MBTPS1, BAK1,
MCM4, PREB, DCTN5, PSMG4, POLR3E, GGTLC2, MBTPS2, THG1L, SSB, RAB1A, NOL8, DNAJC8, TMEM183A, POLR1C, RASA4, MRPL47, AK4, PDRG1, GPKOW, SNAPC1, NUP214, MMS22L, MASTL, MAGEH1, PSMD4,
SLBP, KRTAP5-1, NDUFB3, SRCAP, RRP15, MIX23, TUBGCP5, NDUFB9, KIF4A, MRPS10, RRP7A, NUFIP1, DDOST, ALG14, UBE2C, UBE2V1, H3-4, GFER, KRTAP5-8, SRP72, PSMC1, DDX24, CENPL, UTP23, PCF11,
SRSF10, HAUS8, ALG10B, TUBG1, INTS3, DYNLRB1, POM121, TINF2, PDCD5, SLC25A3, U2SURP, IDH3A, NAA10, POTEG, DDX52, PA2G4, SMG1, ELP6, HIKESHI, TRRAP, KPNA4, DCTN3, MPHOSPH8, TXN, CDC6,
TCOF1, SCGB1C1, ELP1, BUB1, HSP90B1, NOP10, CENPA, NUP54, USP14, 729574, URB2, ESF1, KRTAP21-1, MED7, ISY1-RAB43, ARPC3, INTS8, RBM39, VIRMA, LCE1A, HNRNPU, SLC39A7, CHAF1A, ELOC, NOM1,
NOL7, TUBB4B, SEM1, ESS2, NLE1, KANSL2, NXT1, NFYB, STIL, UTP14A, GTF2F1, CDK4, KRTAP12-4, HTATSF1, CIAO2B, EXOSC8, AKIRIN2, FSAF1, TAF13, LDHA, DCTN2, RFC1, MOB4, ERCC2, COX20,
LIMS3, SLC7A6OS, CDK7, WDR46, SNAPC2, PARL, TAF1A, TPR, GPN3, SNAPC5, BCLAF1, ZNF236, RBBP8, NUP205, MLST8, COIL, SAP18, UBAP1, POLE, OTOP1, PPAN, SKA2, EIF5AL1, USP7, NDC1,
RBBP4, CENATAC, PPP4C, RNPC3, SSX2, ZNF492, RNMT, POLR1E, CENPI, H2AJ, TRAPPC1, MRPS21, ZNF285, MRPL36, DIP2B, AIRIM, STN1, RFC2, SKP1, EIF4G1, TDG, POLD3, SKIC8, ACSL3, IPO13,
RBM8A, ARPP19, MRPS14, RSPH9, TOMM20, PFN1, AKR1B15, NSMCE4A, UBE2NL, MED26, AHCTF1, NELFE, DPAGT1, MCRS1, TUBA1B, CIAO2A, ZNF431, SKA3, RFT1, BRD7, ATP5MGL, CDC42, NSMCE3, HIGD2A, POLA2,
DAP3, PMF1, SMARCE1, UTP6, DDX3X, CBX3, DYNLL1, MAPRE1, PELP1, KANSL3, INTS1, CPSF6, ELOB, URM1, VPS18, POP4, RNF20, LLPH, MRPL45, CA5A, SETD1A, ABHD17A, PTMS, TFB2M, IFNL2,
BYSL, NAA25, PRKRA, THAP5, ATP5PO, CDC37, RPL36AL, CCDC59, INO80, ACIN1, CLSPN, WTAP, MRPL57, POLE2, LCE2D, LCE2C, MCPH1, CHCHD3, PGD, TAF7, KIF20A, C19orf53, ABCF1, THOC7, NFE2L3,
MPRIP, DDX46, PRPF6, H2BC12, RPS10, RMP24, AATF, BZW1, POTEE, MRPL17, RPN1, DDX5, CCDC86, FAM86C1P, PIK3C3, LSM10, NBAS, CXCL2, SLC25A38, POLR1A, THOC1, KRTAP4-8, CCNB1, SUDS3, RAP1B,
USP37, PRPF40A, MTPAP, AHCY, ARCN1, NASP, GAK, CTU1, ARMCX6, GFM1, NDC80, ARL6IP1, ILF3, GINS3, MCCD1, NELFCD, GOT2, BCCIP, ZNF574, PTK2, OPA1, SVBP, TAF2, ARPC4, TOP3A,
PPIL1, SUGT1, CIAO1, OSGEP, KXD1, YTHDC1, FCGR1BP, ACTR3, MED10, PREPL, PPP1CB, FBXL5, ATP5F1C, SYS1, EXOSC1, ELP4, ANAPC11, AHCYL1, HYOU1, EXOC3, KMT2A, LTO1, MED27, ZNF148, ICE1,
DHX9, ACTB, ALYREF, NCAPD2, PLA2G10, H2AB1, CEND1, KAT5, GRWD1, EMC7, CSTF1, SHQ1, EXOSC5, ATP5PF, PHC1, ATP6V1F, NOPCHAP1, SSBP1, NUBP2, DHX38, TRIM49D1, TAF8, PWP1, PCYT1A, PI4KA,
SARS2, DDX20, DHPS, INO80B, NUP107, TARDBP, TMA7, MED14, NRDC, STK3, COX6A1, GOSR2, BCS1L, PRDX2, PTTG1, RBMX2, IMP4, PNPT1, PDSS1, TPI1, POTEI, RAD1, LAGE3, KRTAP5-5, RABGGTA,
LIN9, MRPL41, IGLON5, FDX2, TFAM, TIPIN, SRRM1, MRPL24, RBM22, POLR1G, EIF1, USP17L5, FBXO42, RPAP3, FCER1A, COX6B1, RABL2A, PSAT1, SFPQ, BRI3, CD3D, RAB1B, H2AC20, CTR9, USP30,
KDM2A, RPL26L1, UFC1, ZNF335, MAD2L1BP, EPCAM, SHLD2, IDI1, IPO7, LSM12, BANP, MRE11, POU5F1, SIGLEC11, ETFRF1, PLG, GGTLC1, GAR1, ZNF830, CERS5, NUP35, ARFRP1, BACC1, SRFBP1, ISY1,
SREK1IP1, KRT8, ZC3H13, NDUFAB1, ANAPC15, PPIE, CIAPIN1, TAMM41, COX7B, H2BC6, ANLN, NRBP1, RBM19, IK, PPP1CA, SRP14, HYPK, CHRFAM7A, MTIF2, SLC25A5, JPT1, AQP7, CAD, OLA1, AJM1,
SOCS5, SLC9B1, UGP2, EGR2, NSL1, LAMTOR2, PPP1R8, SLIRP, PNISR, LGALS9C, RPP40, RAD9A, MALL, NUDC, CNOT7, CNOT1, TXNRD1, FIBIN, C1D, FKBP8, ARL4A, DNAJA1, NCKAP5L, RFPL2, CTU2,
TEN1, MARS2, PRCC, OCM2, UBE2D3, FTSJ3, RAB6A, NCAPD3, TMEM41A, TAF12, LCE5A, ARPC1A, RPUSD4, DR1, TNPO1, KRTAP4-7, TTC19, ELP2, DDX11, DNM2, HUS1, EFHD2, ADAT3, ACLY, RPL22L1,
UQCRFS1, METTL15, COX17, PRB1, POMZP3, FAM91A1, GTF3A, ALG13, TAX1BP3, ALDOA, NDUFA11, TRIM49, FAM25A, PRDM10, AP1S2, ECT2, GJA1, TSEN2, CHMP7, MRPS22, DEFB129, FAM168A, NDUFB7, HMGCLL1, MRPL10,
MED21, KCTD10, BTF3L4, RRAGA, YJEFN3, NDUFAF2, ANKRD65, ZNHIT6, EP400, SRPRA, CCT4, PYURF, MT1E, SEC16A, FBL, ADAR, RPN2, NOP53, SMARCD1, SRP9, MANSC4, TOR1AIP2, PINX1, TUFM, ZNF207,
PKM, KRTAP5-3, ATP5PB, SNAPIN, PROS1, IGF2BP2, ATP5F1B, NOL11, NUP98, USP8, CAND1, SPDYE1, MRPS5, CXADR, TMEM258, ZNF622, FAR2, MRPL48, WDR45, PRIM1, SMC3, NUDT10, CARM1, SOFU1, TUBG2,
NCAPH2, SCYL1, PPP1R14B, KRTAP19-6
